# c-Kit-IN-1_J82

Organism: Homo sapiens
Source: Harmonizome dataset Tahoe Therapeutics Tahoe 100M Perturbation Atlas
Set type: drug perturbation
Association: gene-drug perturbation associations by differential expression of gene following drug perturbation
Measurement: gene expression by RNA-seq

c-Kit-IN-1 perturbation in J82 cell line (Tahoe Therapeutics)

Increased expression (100):
PLOD2, GBE1, TRIO, MYH9, PRKDC, PHACTR1, HSP90AB1, ASAP1, ATP13A3, NAV2, FLNA, FLNB, ASPH, FNIP1, PTK2, SOD2, AHNAK, HSPD1, DST, PLEC, SMYD3, LPP, SLIT2, HSP90AA1, PTPRG,
MGAT5, ABL2, UBA6, EEF2, ZFAND3, TENM3, DTNA, PRELID2, HUWE1, PALM2AKAP2, HSPH1, HNRNPA1, COL5A1, YWHAZ, NUP58, GMDS, ANKRD11, IMMP2L, UBE2E2, POLA1, PTPRM, TRPM7, JARID2, HSPA9, PRRC2A,
RUNX1, USP9X, FTH1, FAR1, INTS6, HIVEP2, LRMDA, HNRNPA2B1, ANKRD10, FAF1, SPOCK1, LHFPL2, FHIT, PRRC2B, CDKAL1, TLE4, GLIS3, EZH2, BHLHE40, GPHN, APP, HSPA8, ABCA1, SPTBN1, HNRNPU,
LGALS12, SLC4A7, DYNC1H1, LRPPRC, GALNT18, AFF4, TFRC, GLS2, ZSWIM6, CORO1C, FARP1, ERC1, OLA1, GNPDA1, CTNNBL1, DNAJC5, AGAP1, VPS13A, OGT, DDX39B, PIAS2, SMG1, PICALM, SND1, CMSS1

Decreased expression (100):
GAPDH MT2A FTL HLA-B UGCG B2M SERPINE1 HSP90B1 PTMA NDRG1 DEK RPS6 TMSB10 PHLDB2 MT1X POTEF RPLP2 MARCKS CD44 TOP2A BASP1 VIM CENPF IGFBP3 NUCKS1
PFN1 HEG1 TPX2 ACTG1 PTBP3 ADM ETS1 FN1 NEK7 RPLP1 RICTOR GNAS CTSD S100A10 TPI1 RPL12 RPL35A YWHAB S100A6 ENO1 ASPM RPL28 IFI6 TPT1 TMSB4X
ELL2 POSTN HLA-A TAX1BP1 RPS13 TPM1 RHOBTB3 TFPI RPS21 GRAMD2B ARL6IP1 MKI67 ABI3BP PPDPF MYL12B BOD1L1 UBC SULF1 COPB1 PSMA7 AKAP12 ARF4 ERBIN LATS2 SEPTIN7
LDHA RPS2 PSIP1 RPL37 CUL4B RPL37A RPS8 RPL27A HMGB2 GOLT1B RPS3 IFITM3 RAD21 LGALS1 PKM UACA RIOK3 RB1CC1 S100A9 RRBP1 H1-4 ANKRD12 CALM2 CD99 TUBA1B
